Organism: Homo sapiens
Source: Harmonizome dataset LINCS L1000 CMAP Signatures of Differentially Expressed Genes for Small Molecules
Set type: small molecule perturbation
Association: gene-small molecule associations by differential expression of gene following small molecule perturbation
Measurement: gene expression by L1000 assay

Increased expression (8):
- 1060P11.3
- CA2 (carbonic anhydrase 2)
- DDIT4 (DNA damage inducible transcript 4)
- EXT1 (exostosin glycosyltransferase 1)
- HMOX1 (heme oxygenase 1)
- LIMCH1 (LIM and calponin homology domains 1)
- NDRG1 (N-myc downstream regulated 1)
- RHOB (ras homolog family member B)

Decreased expression (12):
ADIRF, AREG, CCL2, CCND1, CLU, FOLR1, KRT19, MYC, SERPINA3, SLPI, SMAD3, TSPAN5

Gene set: BRD-A70155556_NP-001236_A375_6.0_h_40.0_um
